# SA-102607

Organism: Homo sapiens
Source: Enrichr library LINCS L1000 Chem Pert Consensus Sigs
Set type: genes differentially expressed after treatment with a drug or compound
Resource: https://maayanlab.cloud/sigcom-lincs/#/Download

Up-regulated or higher (247):
A2M, AAMDC, ABCA5, ABCC3, ACO2, ACSL5, ACSM3, ADAM28, ADGRF5, ADGRG2, ADM, AFP, AGR2, AKR1B10, AKR1C2, AKR1C3, AKT3, ALCAM, ALDH3A2, ANGPT2, ANPEP, ANXA3, ANXA4, AOC1, AP1M2,
APOA1, APOA2, APOB, APOH, AREG, ARFIP2, ARHGAP29, ARMCX2, ASPA, ATP11B, ATP8B1, BEX1, BPI, BTBD3, BTNL8, C5, CA12, CA2, CA9, CAMSAP2, CAP2, CAPRIN1, CAVIN2, CCK, CD36,
CD93, CDC20, CDC42EP3, CDH16, CDKN3, CEACAM1, CEACAM6, CEACAM8, CENPU, CES1, CHGA, CHMP4A, CKM, CKS2, CLDN18, COL4A3, COPB1, CPA3, CPE, CST1, CTSE, CXCL14, DAPK1, DDAH1, DDX3Y,
DEPP1, DKK1, DNMT1, DPYSL2, DTX4, EAF2, EDF1, EDN1, EIF1AY, EIF3F, EMC9, ENC1, ERLIN1, ESM1, ETFA, F2RL1, F5, FGG, FLRT2, FLRT3, FLT1, FOXA2, FXYD2, FZD5, GALNT6,
GCNT3, GDI2, GGT1, GGTLC1, GINS1, GJA1, GPC3, GPX3, GSTA1, GTF3A, HDAC9, HGD, HMGB2, HPGD, HPGDS, HPRT1, HSD17B2, ID1, IGF1, IMPA2, IMPDH2, INAVA, IPO7, ITGAE, ITPR1,
IVNS1ABP, KDM5D, KRT19, LAMB1, LAMP3, LGALS2, LGALS3BP, LMO3, LOX, LRP2, LRRC17, LRRC32, LRRC37A3, LTF, MAGED1, MAP7, MAPT, MARCKS, MBP, MGLL, MPST, MRPL17, MRPL23, MRPS2, MSMB,
MUC5AC, MYL2, MZT2A, NAP1L4, NFATC3, NFE2, NHERF1, NPIPB3, NPR3, NRGN, NRP1, NT5C2, NXF3, OPN3, ORM1, PAAF1, PAEP, PAK1, PDGFC, PDZK1, PEG10, PEG3, PFKP, PIP4K2B, PLAC8,
PLIN2, PLPP3, PLXNA2, PMM1, PNN, PODXL, PPA1, PPP2R3C, PPP3CA, PRG2, PRKCB, PSMF1, PTN, PTP4A3, PTX3, RAP2A, RASSF7, RBP4, RBX1, REC8, RFTN1, RGCC, RNF128, RPS4Y1, RRBP1,
SCAND1, SCGB2A2, SCO2, SFTPA2, SFTPB, SFTPC, SH3TC1, SHB, SIX1, SLC15A2, SLC17A3, SLC1A1, SLC2A10, SLC37A4, SLC3A1, SLIT3, SPINK1, SPINK2, SULT1C2, SWAP70, TACC3, TACSTD2, TALDO1, TCEA2, TESC,
TFF2, TGFBR2, TIMM9, TLK2, TM4SF1, TM4SF5, TNNC1, TOPBP1, TPSAB1, TPSB2, TSPAN8, TTN, VNN1, VWF, WIF1, YME1L1, YTHDF1, ZBED5, ZMYM3, ZNF160, ZNF652, ZNF721

Down-regulated or lower (246):
ACKR3, ADAMTS1, ADGRA3, ALDH1A3, AMIGO2, ANXA1, AQP3, AQP9, ASNS, ATF3, ATMIN, ATP6V0E2, AUTS2, BAG2, BCAT1, BCHE, BHLHE41, C1R, C1S, CBS, CCL19, CCL2, CCN3, CD14, CD163,
CD320, CD3D, CD3E, CD44, CD8A, CD99, CDH2, CDK5R1, CEMIP, CFD, CHL1, CHN1, CLN5, CLU, COG2, COL4A5, COL6A2, CSGALNACT1, CTH, CTNNB1, CTSB, CTSC, CXCL1, CXCL12, CXCL5,
CXCL6, CXCL8, CYP1B1, DBN1, DCLK1, DDX3X, DLG5, DLX2, DMD, DNAJB6, DNAJC6, DRC9, DSE, DST, DUSP5, EDEM1, EDNRB, EIF5A, ESR1, FEZ1, FGF1, FGFR2, FGFR3, FKBP11, FRAT2,
FUCA1, FYB1, GABARAPL1, GAS1, GCLC, GNG12, GNLY, GOLGA8A, GPR137B, GREM1, GRIA2, GZMK, HDGFL3, HEPH, HERC5, HLA-DQA1, HMGN5, HNRNPL, HS2ST1, ICAM1, ID4, IFITM1, IFITM2, IFITM3, IGFBP2,
IKZF1, IL13RA1, IL2RB, IL32, IL6, IL6R, IL7R, INHBA, INPP4A, IRF6, IRS2, ITGAV, ITK, ITM2C, KCTD5, KLRB1, KLRK1, KRT13, KRT7, LAPTM4B, LCN2, LEPROT, LITAF, LPP, LRP4,
LSG1, LSM5, MAGEA1, MAGEA12, MAGEA3, MAGEA4, MAGEA6, MAN1C1, MCOLN1, MCUB, MEOX2, MFAP5, MFSD1, MKNK1, MKNK2, MLF1, MMP3, MOCOS, MOCS2, MSN, MT1E, MT1F, MT1G, MT1H, MT1HL1,
MT1M, MT1X, MT2A, MXI1, MXRA7, NAMPT, NAT1, NDRG2, NFKB2, NLGN4X, NPL, NUDT15, NUTF2, OAT, PALLD, PARP2, PBXIP1, PDGFD, PDGFRL, PDLIM3, PDLIM4, PERP, PEX2, PGGT1B, PI3,
PIP, PLAT, PLAU, PLGRKT, PLP1, PLSCR3, PLTP, PMP22, POLR2K, POLR3G, POMGNT1, PON2, POSTN, PRAME, PRDX2, PRF1, PROM1, PRUNE2, PSAT1, PTK2, QPCT, QTRT2, RARRES1, RCL1, REEP5,
REG1A, REG3A, REST, SCARA3, SDC3, SELENBP1, SERINC5, SERPING1, SHC1, SLC12A2, SLC19A2, SLC25A14, SLC31A2, SLC39A8, SMC1A, SOAT1, SORBS1, SORBS2, SPAG1, SPRY2, STIMATE, STK17A, STK38L, SUN1, SYBU,
TAC1, TBX3, TES, TFAP2C, TGFA, TGFBI, TGIF1, TLR4, TMEM158, TNC, TNFSF10, TRIB2, TRPS1, TSPAN6, TXNL4B, UBE3C, VAMP1, XPO7, YTHDC2, ZNF281, ZNF331
